# Genes Down-Regulated In Expression In Cortex Of 7 D CTCF cKO Mice GSE38673

Organism: Homo sapiens
Source: Enrichr library HDSigDB Human 2021
Set type: gene signatures collected for Huntington's disease research
Resource: https://www.hdinhd.org/

Genes (77):
- AJM1 (apical junction component 1 homolog)
- B3GLCT (beta 3-glucosyltransferase)
- BCL11B (BCL11 transcription factor B)
- CBLN1 (cerebellin 1 precursor)
- CCN2 (cellular communication network factor 2)
- CTCF (CCCTC-binding factor)
- DEF8 (differentially expressed in FDCP 8 homolog)
- DENND4B (DENN domain containing 4B)
- DENND6B (DENN domain containing 6B)
- DPP8 (dipeptidyl peptidase 8)
- ETV1 (ETS variant transcription factor 1)
- FAM171A2 (family with sequence similarity 171 member A2)
- FEZF2 (FEZ family zinc finger 2)
- GNPTAB (N-acetylglucosamine-1-phosphate transferase subunits alpha and beta)
- GRM8 (glutamate metabotropic receptor 8)
- HHIP (hedgehog interacting protein)
- HS6ST2 (heparan sulfate 6-O-sulfotransferase 2)
- HTR2A (5-hydroxytryptamine receptor 2A)
- IL1RAPL2 (interleukin 1 receptor accessory protein like 2)
- ISLR2 (immunoglobulin superfamily containing leucine rich repeat 2)
- KCNH1 (potassium voltage-gated channel subfamily H member 1)
- LYPD6 (LY6/PLAUR domain containing 6)
- MDP1 (magnesium dependent phosphatase 1)
- MRPL23 (mitochondrial ribosomal protein L23)
- MRPS2 (mitochondrial ribosomal protein S2)
- NDST3 (N-deacetylase and N-sulfotransferase 3)
- NELL1 (neural EGFL like 1)
- NEUROD6 (neuronal differentiation 6)
- OCRL (OCRL inositol polyphosphate-5-phosphatase)
- OSTN (osteocrin)
- PAPPA2 (pappalysin 2)
- PBLD (phenazine biosynthesis like protein domain containing)
- PCDHA1 (protocadherin alpha 1)
- PCDHA10 (protocadherin alpha 10)
- PCDHA11 (protocadherin alpha 11)
- PCDHA13 (protocadherin alpha 13)
- PCDHA2 (protocadherin alpha 2)
- PCDHA3 (protocadherin alpha 3)
- PCDHA4 (protocadherin alpha 4)
- PCDHA5 (protocadherin alpha 5)
- PCDHA6 (protocadherin alpha 6)
- PCDHA7 (protocadherin alpha 7)
- PCDHA8 (protocadherin alpha 8)
- PCDHA9 (protocadherin alpha 9)
- PCDHAC1 (protocadherin alpha subfamily C, 1)
- PCDHAC2 (protocadherin alpha subfamily C, 2)
- PCDHB10 (protocadherin beta 10)
- PCDHB11 (protocadherin beta 11)
- PCDHB12 (protocadherin beta 12)
- PCDHB13 (protocadherin beta 13)
- PCDHB14 (protocadherin beta 14)
- PCDHB15 (protocadherin beta 15)
- PCDHB16 (protocadherin beta 16)
- PCDHB4 (protocadherin beta 4)
- PCDHB5 (protocadherin beta 5)
- PCDHB8 (protocadherin beta 8)
- PCDHB9 (protocadherin beta 9)
- PCDHGA11 (protocadherin gamma subfamily A, 11)
- PCDHGA3 (protocadherin gamma subfamily A, 3)
- PCDHGB1 (protocadherin gamma subfamily B, 1)
- PCDHGB6 (protocadherin gamma subfamily B, 6)
- PLPP5 (phospholipid phosphatase 5)
- RABGGTA (Rab geranylgeranyltransferase subunit alpha)
- RPRM (reprimo, TP53 dependent G2 arrest mediator homolog)
- SAMD5 (sterile alpha motif domain containing 5)
- SLC18A2 (solute carrier family 18 member A2)
- SLC6A4 (solute carrier family 6 member 4)
- SNX19 (sorting nexin 19)
- SPOCK1 (SPARC (osteonectin), cwcv and kazal like domains proteoglycan 1)
- SSTR2 (somatostatin receptor 2)
- SULF2 (sulfatase 2)
- TMEM14A (transmembrane protein 14A)
- TMEM44 (transmembrane protein 44)
- TRMT9B (tRNA methyltransferase 9B (putative))
- TRPV2 (transient receptor potential cation channel subfamily V member 2)
- TTC5 (tetratricopeptide repeat domain 5)
- UBE3D (ubiquitin protein ligase E3D)

Study: GSE38673
